CPC002 HA1E 24H-kirromycin-10.0
Homo sapiens, Enrichr library LINCS L1000 Chem Pert

Set type: genes differentially expressed after treatment with a drug or compound
Resource: https://clue.io/

Up-regulated or higher (81):
TCP11L1, P2RY14, LSM14A, HACL2, ST8SIA2, ADCY9, BRD3OS, KLHL9, USP15, STUM, KATNA1, ENPP1, MPZL1, IL16, PATJ, PPP2R5D, GCLC, APMAP, CEP76, P2RY13, CTNNAL1, RBCK1, PLCE1, PGAM1, IDH3A,
ETS1, HUS1, WSB1, UBR7, INF2, TMEM230, KRT85, LDLRAP1, HUNK, TRAPPC6A, SIGLEC8, MARS1, EPS8L1, PRPF4, IL12A, ALPG, PRAF2, NRXN2, ITGB1BP1, CHAC1, SPICE1, CPOX, ITGA2B, NASP, CDC14B,
CPD, HSPG2, OAT, PCNA, GPR161, CCND2, TBC1D1, KAZN, WASHC3, P2RY2, MYCBP, KDM4A, FERMT2, PPP3R1, CYP2E1, ASMT, IGHMBP2, HMGA2, PMP22, MLEC, NRG1, NPAS2, AOX1, RPAIN, TAF6,
MOG, AK2, IDUA, HLA-DRA, ITGA10, LIMCH1

Down-regulated or lower (52):
ABCC3, ADCY2, ADSS2, AP1M2, APRT, ARID1A, ASGR2, ATPAF2, BCR, BLVRA, BMP15, BTC, CASP1, CASP2, CCL5, CDH2, CEP135, CFLAR, CLDN7, CPS1, CPS1-IT1, CSPG4, CSTF1, DAG1, DEPDC1,
DHRS2, DNAJC4, DNAL4, DOK4, DR1, EHMT1, ESRRA, ESS2, FAM163A, FAM215A, GGA1, GPR176, GTPBP4, H3C11, HEBP1, HLF, HLTF, ILK, KCNJ5, MAST2, NALF2, NOSIP, PLEKHJ1, PRB1, ST3GAL5,
TOP2A, TOR1A
